Organism: Homo sapiens
Source: Enrichr library LINCS L1000 Chem Pert
Set type: genes differentially expressed after treatment with a drug or compound
Resource: https://clue.io/

Up-regulated or higher (133):
- ABCG1 (ATP binding cassette subfamily G member 1)
- ABI1 (abl interactor 1)
- ABL1 (ABL proto-oncogene 1, non-receptor tyrosine kinase)
- ACSL3 (acyl-CoA synthetase long chain family member 3)
- ADAM28 (ADAM metallopeptidase domain 28)
- AHSP (alpha hemoglobin stabilizing protein)
- AIM2 (absent in melanoma 2)
- AKR1B10 (aldo-keto reductase family 1 member B10)
- AKR1C1 (aldo-keto reductase family 1 member C1)
- AKR1C2 (aldo-keto reductase family 1 member C2)
- APOD (apolipoprotein D)
- AQP9 (aquaporin 9)
- ARL6IP1 (ARL6 interacting reticulophagy regulator 1)
- ATF5 (activating transcription factor 5)
- ATP1B1 (ATPase Na+/K+ transporting subunit beta 1)
- ATP2B1 (ATPase plasma membrane Ca2+ transporting 1)
- ATP9A (ATPase phospholipid transporting 9A)
- BBX (BBX high mobility group box domain containing)
- BCAP31 (B cell receptor associated protein 31)
- BLVRB (biliverdin reductase B)
- BNIP3L (BCL2 interacting protein 3 like)
- C1orf115 (chromosome 1 open reading frame 115)
- CA1 (carbonic anhydrase 1)
- CBR3 (carbonyl reductase 3)
- CD59 (CD59 molecule (CD59 blood group))
- CEACAM5 (CEA cell adhesion molecule 5)
- CEACAM6 (CEA cell adhesion molecule 6)
- CFTR (CF transmembrane conductance regulator)
- CLCA2 (chloride channel accessory 2)
- CLDN5 (claudin 5)
- CLU (clusterin)
- COL4A5 (collagen type IV alpha 5 chain)
- COQ8A (coenzyme Q8A)
- CST3 (cystatin C)
- CTSL (cathepsin L)
- CYRIA (CYFIP related Rac1 interactor A)
- CYTH1 (cytohesin 1)
- DDIT4 (DNA damage inducible transcript 4)
- DUSP14 (dual specificity phosphatase 14)
- ECM1 (extracellular matrix protein 1)
- ENPP2 (ectonucleotide pyrophosphatase/phosphodiesterase 2)
- ERP44 (endoplasmic reticulum protein 44)
- FASTKD5 (FASTK mitochondrial RNA regulator 5)
- FBXO11 (F-box protein 11)
- FNBP1 (formin binding protein 1)
- FOXJ3 (forkhead box J3)
- G6PD (glucose-6-phosphate dehydrogenase)
- GLUL (glutamate-ammonia ligase)
- GNA11 (G protein subunit alpha 11)
- GOLM1 (golgi membrane protein 1)
- GPRC5A (G protein-coupled receptor class C group 5 member A)
- H2BC8 (H2B clustered histone 8)
- HBD (hemoglobin subunit delta)
- HECA (HECA ribonucleoprotein granule regulator)
- HIPK1 (homeodomain interacting protein kinase 1)
- HLA-DQA1 (major histocompatibility complex, class II, DQ alpha 1)
- HMOX1 (heme oxygenase 1)
- IDS (iduronate 2-sulfatase)
- IGF1R (insulin like growth factor 1 receptor)
- IGFBP2 (insulin like growth factor binding protein 2)
- IGHM (immunoglobulin heavy constant mu)
- IGLL1 (immunoglobulin lambda like polypeptide 1)
- IL7R (interleukin 7 receptor)
- JUP (junction plakoglobin)
- KLHL24 (kelch like family member 24)
- KRT4 (keratin 4)
- KRT5 (keratin 5)
- KRT6A (keratin 6A)
- LAMA3 (laminin subunit alpha 3)
- LCN2 (lipocalin 2)
- MAOA (monoamine oxidase A)
- ME1 (malic enzyme 1)
- MKRN1 (makorin ring finger protein 1)
- MME (membrane metalloendopeptidase)
- MMP7 (matrix metallopeptidase 7)
- MPZL1 (myelin protein zero like 1)
- MS4A1 (membrane spanning 4-domains A1)
- MT1G (metallothionein 1G)
- MT1X (metallothionein 1X)
- MXD4 (MAX dimerization protein 4)
- MYO10 (myosin X)
- NRIP3 (nuclear receptor interacting protein 3)
- OGA (O-GlcNAcase)
- OSBPL2 (oxysterol binding protein like 2)
- OSER1 (oxidative stress responsive serine rich 1)
- P4HA1 (prolyl 4-hydroxylase subunit alpha 1)
- P4HA2 (prolyl 4-hydroxylase subunit alpha 2)
- PAX5 (paired box 5)
- PDCD4 (programmed cell death 4)
- PDIA3 (protein disulfide isomerase family A member 3)
- PI3 (peptidase inhibitor 3)
- PKN2 (protein kinase N2)
- POR (cytochrome p450 oxidoreductase)
- PPBP (pro-platelet basic protein)
- PRDM2 (PR/SET domain 2)
- PSAP (prosaposin)
- RAB11FIP1 (RAB11 family interacting protein 1)
- RARRES1 (retinoic acid receptor responder 1)
- RYBP (RING1 and YY1 binding protein)
- S100A7 (S100 calcium binding protein A7)
- S100A8 (S100 calcium binding protein A8)
- S100A9 (S100 calcium binding protein A9)
- SCGB1A1 (secretoglobin family 1A member 1)
- SELENBP1 (selenium binding protein 1)
- SELENOP (selenoprotein P)
- SERPINA3 (serpin family A member 3)
- SERPING1 (serpin family G member 1)
- SFN (stratifin)
- SLC1A1 (solute carrier family 1 member 1)
- SLC1A3 (solute carrier family 1 member 3)
- SLC25A36 (solute carrier family 25 member 36)
- SLC46A3 (solute carrier family 46 member 3)
- SLC4A1 (solute carrier family 4 member 1 (Diego blood group))
- SLPI (secretory leukocyte peptidase inhibitor)
- SOD1 (superoxide dismutase 1)
- SPTLC2 (serine palmitoyltransferase long chain base subunit 2)
- STK17A (serine/threonine kinase 17a)
- STOM (stomatin)
- TKT (transketolase)
- TMEM255A (transmembrane protein 255A)
- TMPRSS2 (transmembrane serine protease 2)
- TNPO1 (transportin 1)
- TNS1 (tensin 1)
- TSPAN1 (tetraspanin 1)
- TUSC3 (tumor suppressor candidate 3)
- TXNIP (thioredoxin interacting protein)
- TXNL4B (thioredoxin like 4B)
- UBXN7 (UBX domain protein 7)
- UGCG (UDP-glucose ceramide glucosyltransferase)
- USP3 (ubiquitin specific peptidase 3)
- WIF1 (Wnt inhibitory factor 1)
- WIPF2 (WAS/WASL interacting protein family member 2)
- ZDHHC7 (zDHHC palmitoyltransferase 7)

Down-regulated or lower (112):
- ABCE1 (ATP binding cassette subfamily E member 1)
- ACADM (acyl-CoA dehydrogenase medium chain)
- ACTA2 (actin alpha 2, smooth muscle)
- AGT (angiotensinogen)
- APEX1 (apurinic/apyrimidinic endodeoxyribonuclease 1)
- ARMCX2 (armadillo repeat containing X-linked 2)
- ASCC3 (activating signal cointegrator 1 complex subunit 3)
- ASPM (assembly factor for spindle microtubules)
- BAZ1A (bromodomain adjacent to zinc finger domain 1A)
- C11orf71 (chromosome 11 open reading frame 71)
- C2CD5 (C2 calcium dependent domain containing 5)
- CADM1 (cell adhesion molecule 1)
- CCN1 (cellular communication network factor 1)
- CCNA2 (cyclin A2)
- CCND1 (cyclin D1)
- CDC7 (cell division cycle 7)
- CDH11 (cadherin 11)
- CDKN1B (cyclin dependent kinase inhibitor 1B)
- CEP15 (centrosomal protein 15)
- CNN3 (calponin 3)
- COA3 (cytochrome c oxidase assembly factor 3)
- COL11A1 (collagen type XI alpha 1 chain)
- COL1A2 (collagen type I alpha 2 chain)
- DESI1 (desumoylating isopeptidase 1)
- DHFR (dihydrofolate reductase)
- DPYSL3 (dihydropyrimidinase like 3)
- DUSP6 (dual specificity phosphatase 6)
- ERLIN2 (ER lipid raft associated 2)
- FAM216A (family with sequence similarity 216 member A)
- FRZB (frizzled related protein)
- FTSJ1 (FtsJ RNA 2'-O-methyltransferase 1)
- GALE (UDP-galactose-4-epimerase)
- GATM (glycine amidinotransferase)
- GCH1 (GTP cyclohydrolase 1)
- GINS1 (GINS complex subunit 1)
- GSTZ1 (glutathione S-transferase zeta 1)
- GUCY1B1 (guanylate cyclase 1 soluble subunit beta 1)
- HADH (hydroxyacyl-CoA dehydrogenase)
- HMGA2 (high mobility group AT-hook 2)
- ICA1 (islet cell autoantigen 1)
- IFRD2 (interferon related developmental regulator 2)
- IL32 (interleukin 32)
- INHBA (inhibin subunit beta A)
- IPO4 (importin 4)
- KANK1 (KN motif and ankyrin repeat domains 1)
- KRT7 (keratin 7)
- LGR5 (leucine rich repeat containing G protein-coupled receptor 5)
- LUM (lumican)
- LYSET (lysosomal enzyme trafficking factor)
- MAD2L1 (mitotic arrest deficient 2 like 1)
- MAP7 (microtubule associated protein 7)
- MARCKSL1 (MARCKS like 1)
- MCAM (melanoma cell adhesion molecule)
- MEA1 (male-enhanced antigen 1)
- MELK (maternal embryonic leucine zipper kinase)
- MGAT2 (alpha-1,6-mannosyl-glycoprotein 2-beta-N-acetylglucosaminyltransferase)
- MKNK1 (MAPK interacting serine/threonine kinase 1)
- MPZL2 (myelin protein zero like 2)
- MRPL57 (mitochondrial ribosomal protein L57)
- MSLN (mesothelin)
- MXRA5 (matrix remodeling associated 5)
- NREP (neuronal regeneration related protein)
- OXA1L (OXA1L mitochondrial inner membrane insertase)
- PAFAH1B3 (platelet activating factor acetylhydrolase 1b catalytic subunit 3)
- PDE4B (phosphodiesterase 4B)
- PDGFRA (platelet derived growth factor receptor alpha)
- PDLIM5 (PDZ and LIM domain 5)
- PFKP (phosphofructokinase, platelet)
- PLAAT3 (phospholipase A and acyltransferase 3)
- PLAU (plasminogen activator, urokinase)
- PLS3 (plastin 3)
- POSTN (periostin)
- PPA2 (inorganic pyrophosphatase 2)
- PREB (prolactin regulatory element binding)
- PTP4A1 (protein tyrosine phosphatase 4A1)
- RAP1GDS1 (Rap1 GTPase-GDP dissociation stimulator 1)
- RHOB (ras homolog family member B)
- RNASEH2A (ribonuclease H2 subunit A)
- RNF128 (ring finger protein 128)
- RPRD1A (regulation of nuclear pre-mRNA domain containing 1A)
- RRM2 (ribonucleotide reductase regulatory subunit M2)
- RUVBL1 (RuvB like AAA ATPase 1)
- RXYLT1 (ribitol xylosyltransferase 1)
- S100A1 (S100 calcium binding protein A1)
- SAMD4A (sterile alpha motif domain containing 4A)
- SERPINE2 (serpin family E member 2)
- SFRP1 (secreted frizzled related protein 1)
- SFRP4 (secreted frizzled related protein 4)
- SLC25A11 (solute carrier family 25 member 11)
- SORL1 (sortilin related receptor 1)
- SOX4 (SRY-box transcription factor 4)
- SOX9 (SRY-box transcription factor 9)
- SRM (spermidine synthase)
- SRSF7 (serine and arginine rich splicing factor 7)
- STX4 (syntaxin 4)
- SULF1 (sulfatase 1)
- TAF10 (TATA-box binding protein associated factor 10)
- TAGLN (transgelin)
- TCFL5 (transcription factor like 5)
- THTPA (thiamine triphosphatase)
- TIA1 (TIA1 cytotoxic granule associated RNA binding protein)
- TIMM8B (translocase of inner mitochondrial membrane 8 homolog B)
- TIMM9 (translocase of inner mitochondrial membrane 9)
- TLCD3A (TLC domain containing 3A)
- TNC (tenascin C)
- TRIP13 (thyroid hormone receptor interactor 13)
- TUBB6 (tubulin beta 6 class V)
- TYMS (thymidylate synthetase)
- UBE2A (ubiquitin conjugating enzyme E2 A)
- VCAN (versican)
- XBP1 (X-box binding protein 1)
- ZWINT (ZW10 interacting kinetochore protein)

Gene set: LJP005 HEPG2 24H-radicicol-3.33
